Organism: Homo sapiens
Source: Harmonizome dataset LINCS L1000 CMAP CRISPR Knockout Consensus Signatures
Set type: gene perturbation
Association: gene-gene associations by differential expression of gene A following perturbation of gene B
Measurement: gene expression by L1000 assay

Increased expression (250):
AKAP8, MAL, CCL20, CASP10, TNFAIP3, PAK1, RETREG1, LCN2, RPS4Y1, TPM4, CEMIP, MAP7, CLNS1A, ATP6V1D, EVI2A, MYRF, CXCL8, SHTN1, PITPNC1, CNPY3, ACAT2, TXNDC9, NELL2, CCNG1, TSPAN1,
ENC1, CD3D, CPVL, CD2, NVL, TIMM9, AAMDC, TFF1, HEBP2, TIGAR, NSA2, SCG5, LYRM4, LGALS2, LYZ, ELL2, NQO2, NME4, GPRC5A, MRPL48, DHRS9, ITM2C, F2RL1, PDP1, RGS10,
HACD3, SSBP2, ISG20, HOMER2, APOC1, GATA6, VNN1, FLRT3, BPHL, RAB32, SRC, CD48, CD1E, SNHG32, SLC7A11, B3GNT2, CNTN1, MRPL40, WIF1, CD4, CD55, IL6ST, FZD5, ARHGEF3, MRPS16,
FYB1, CD1B, POLDIP2, CD200, BCL11A, DHTKD1, SLC7A7, HDDC2, COX7A2L, SLC29A3, CD74, LAGE3, SC5D, MZT2A, UCP2, JUN, DHRS3, ATP10B, CMC2, SERPINB8, LPAR6, TMEM126B, PDGFC, REG1A, FERRY3,
TGFBR2, SVIL, CTSZ, MLX, FAM30A, NFU1, COL9A2, NDUFB5, SEL1L3, ORC4, CADM1, RMND1, GLIPR1, CCNB1IP1, DSE, YPEL5, GCH1, SELL, PLLP, COPS7A, CALB1, MTMR14, RPL26L1, SLC12A8, GTF2H5,
KYNU, CXCR4, DEPTOR, NIPSNAP1, PDE4D, CHRNA3, TMPRSS4, CD33, GASK1B, CRYL1, ATP5MJ, MRS2, ATP1B2, SPRED2, KLK10, PTHLH, NDUFS4, NQO1, ARL1, IL2RG, ZNF277, EMX2, FAS, KLF9, OPTN,
PARP8, STAT4, MRPL18, ATP5F1C, CDKN1A, ZC3H12A, TRAPPC2L, PFDN5, SF3B5, MNAT1, IPO13, RALB, PLAUR, SH3GL3, CEBPD, YIPF5, SAMHD1, RAB6A, ABCC3, IGBP1, OXA1L, ESRP1, UFD1, CASP4, PMEPA1,
GYPC, FPR3, S100A8, SLC35D2, LCMT1, RHOB, DNTT, SIRT5, RNASET2, LY86, SEMA3B, STON1, SRRD, TNIP1, SLA, MED21, VSNL1, KCNJ15, UQCRH, BTNL8, SPON1, MRPL57, MS4A6A, CDK2AP2, ATP5F1E,
PHYH, PLEK2, SMYD2, VWA1, LIPT1, MUC4, ARID4A, SLAMF7, ANXA1, ATF3, ARHGEF28, COG7, UGP2, STC1, TIMM22, FCER1G, MPC1, CIAO3, PTRH2, CD27, GPSM3, NXN, CGRRF1, FBXL5, GPA33,
DAZAP2, EFNA1, ZFP36L2, GSTO1, DNM1L, FNDC4, TIMM8B, SAT1, ANKRD49, GPR183, SGCB, SHB, LRRN3, RAB23, ANAPC15, EAPP, NUSAP1, ARTN, IFITM3, NDUFB1, FBN2, PIGP, IFT52, STEAP1, ADPRM

Decreased expression (248):
RRAGA, DNAJA3, FABP4, IGFBP4, KRT14, NFATC3, KRT15, GABRP, NPY1R, COL6A2, SCGB2A2, PLIN2, CXCL12, LY6E, MMP1, CLU, TPBG, XIC, LHFPL6, SFRP1, TFPI, AQP3, KRT5, MMP7, COL14A1,
STC2, SCGB1D2, HELLS, FBLN2, ELF5, SYNM, ADIRF, FSTL1, CYB5A, NTRK2, EIF5A, APOD, HPGD, CD40, MAGEA3, COL3A1, MYBL1, VCAM1, KRT7, GATM, IRS2, SERPINB5, PHLDA1, PLTP, GJA1,
SPON2, ACADVL, TXLNA, GAS1, PIP, C1R, KRT1, PDLIM4, SERPINE2, CP, JCHAIN, ADH1B, DSP, NFIB, PTCH1, ACTN4, SLIT2, SOX9, HMGCS1, ORC1, KRT17, NEAT1, CALML5, CST6, APOBEC3B,
PPL, CHRDL1, CSF2RB, COL15A1, SEC14L1, CYB5R2, H1-0, CNN3, SLC43A3, PRKDC, BICC1, IGFBP1, TMEM158, LY6D, CAV1, PLXND1, TRIM29, PDLIM5, NAV2, LAMP1, AQP1, TP63, FGFR1, CTSD, APLP2,
AGTR1, LUM, TNS3, KRT23, AZGP1, PMP22, SDC3, SERPINB4, PGAM1, SCPEP1, PFKFB3, MYBPC1, CEP350, SUV39H1, FBXO11, ARNT2, ZFP36L1, PDLIM2, ZBTB20, RCL1, ANKS1A, CXCL6, DMD, GREM1, XPO7,
SPARCL1, CEACAM6, FXYD3, TGFB1I1, SRD5A1, MIA, CYP26B1, DYNLL1, PAPSS1, FOXM1, VCP, ROPN1B, KRT13, POLG2, RAP2A, USP7, BCHE, PKP1, KANK2, LYPD3, KRT19, GNG12, GPM6B, FUS, DHCR24,
NOTCH2, NETO2, CDKN2C, CCNF, RAPSN, CCNG2, SQLE, CDC25B, CCNA2, GPAA1, AEBP1, LDB2, SHCBP1, SCAF4, COL6A1, PUF60, VPS13A, INHBB, AKR1B1, SERPINB3, COL6A3, PDGFRL, LAMB2, RTN2, CEP170,
KANK1, CRP, HMGN5, UBA1, SRPX, RANBP6, KIF18B, GTSE1, PHGDH, SYNE2, FASN, APMAP, SRPK1, SHOX2, P4HB, C1S, RUNX3, CLGN, SERPINA1, PITX3, C14orf132, GUSBP3, MCM2, ARHGEF40, PDGFRB,
IL17RB, HILPDA, MCM7, ZNF224, KAZN, TMEM176B, MB, NID1, TUBA1A, HNRNPM, LRIG1, CRCT1, FADS1, MTCL1, FBLN1, IGFBP6, SQSTM1, CHP2, ATP1A1, GPSM2, IGF2BP3, TNFAIP6, NNMT, ELAPOR1, FMO1,
PUM3, BRCA1, SFN, ALB, LAMC1, STK25, MSN, SGCE, SMARCA2, CPA3, VEGFD, CD81, EEF1A2, SACS, SLC30A1, EDNRB, BGN, VCL, PLPP2, PLCB3, DGKZ, IFT74, UPF3B

Set: IL17RE
interleukin 17 receptor E. This gene encodes a transmembrane protein that functions as the receptor for interleukin-17C. The encoded protein signals to downstream components of the mitogen activated protein kinase (MAPK) pathway. Activity of this protein is important in the immune response to bacterial pathogens. Alternatively spliced transcript variants have been described for this gene. [provided by RefSeq, Sep 2013] (NCBI Entrez Gene Database, 132014)
Link: https://ncbi.nlm.nih.gov/gene/132014
